Gene list: GSE125211 2 V 3 NICOTINAMIDE MOUSE
Species: Mus musculus
Database: Enrichr library RummaGEO DrugPerturbations 2025
Study: GSE125211
Set type: genes differentially expressed after treatment with a drug or compound
Resource: https://rummageo.com/

Up-regulated or higher (80):
- Dstyk (dual serine/threonine and tyrosine protein kinase)
- Arrdc4 (arrestin domain containing 4)
- Ddit4l (DNA-damage-inducible transcript 4-like)
- Haao (3-hydroxyanthranilate 3,4-dioxygenase)
- Susd6 (sushi domain containing 6)
- Cd34 (CD34 antigen)
- Rhbdf2 (rhomboid 5 homolog 2)
- Trim7 (tripartite motif-containing 7)
- Srxn1 (sulfiredoxin 1 homolog (S. cerevisiae))
- Afp (alpha fetoprotein)
- Csf3r (colony stimulating factor 3 receptor)
- Ypel5 (yippee like 5)
- FTL
- Cenatac (centrosomal AT-AC splicing factor)
- Cd244a (CD244 molecule A)
- Blvrb (biliverdin reductase B)
- Runx2 (runt related transcription factor 2)
- Lpin1 (lipin 1)
- Arhgap45 (Rho GTPase activating protein 45)
- Ggt5 (gamma-glutamyltransferase 5)
- Adam15 (ADAM metallopeptidase domain 15)
- Itgb2 (integrin beta 2)
- Emid1 (EMI domain containing 1)
- Slc12a4 (solute carrier family 12, member 4)
- Hs6st3 (heparan sulfate 6-O-sulfotransferase 3)
- Pik3ip1 (phosphoinositide-3-kinase interacting protein 1)
- Fcer1g (Fc receptor, IgE, high affinity I, gamma polypeptide)
- Cln3 (CLN3 lysosomal/endosomal transmembrane protein, battenin)
- Ltbp3 (latent transforming growth factor beta binding protein 3)
- Itgb7 (integrin beta 7)
- Aim2 (absent in melanoma 2)
- Lrif1 (ligand dependent nuclear receptor interacting factor 1)
- Bbc3 (BCL2 binding component 3)
- Hmox1 (heme oxygenase 1)
- Nlrc3 (NLR family, CARD domain containing 3)
- Slc26a11 (solute carrier family 26, member 11)
- Ripor1 (RHO family interacting cell polarization regulator 1)
- Fut7 (fucosyltransferase 7)
- Fmo5 (flavin containing monooxygenase 5)
- Dnajc6 (DnaJ heat shock protein family (Hsp40) member C6)
- Ggta1 (glycoprotein galactosyltransferase alpha 1, 3)
- Tmem86a (transmembrane protein 86A)
- Gdf15 (growth differentiation factor 15)
- Nccrp1 (non-specific cytotoxic cell receptor protein 1 homolog (zebrafish))
- Grina (glutamate receptor, ionotropic, N-methyl D-aspartate-associated protein 1 (glutamate binding))
- Dok3 (docking protein 3)
- Noct (nocturnin)
- Tnfaip8l2 (tumor necrosis factor, alpha-induced protein 8-like 2)
- Inka2 (inka box actin regulator 2)
- Gramd1a (GRAM domain containing 1A)
- Clec4e (C-type lectin domain family 4, member e)
- Tespa1 (thymocyte expressed, positive selection associated 1)
- Eda2r (ectodysplasin A2 receptor)
- Trp53inp1 (transformation related protein 53 inducible nuclear protein 1)
- Osgin1 (oxidative stress induced growth inhibitor 1)
- Cdkn1a (cyclin dependent kinase inhibitor 1A)
- P2ry2 (purinergic receptor P2Y, G-protein coupled 2)
- Sesn2 (sestrin 2)
- Slc38a9 (solute carrier family 38, member 9)
- Slc39a4 (solute carrier family 39 (zinc transporter), member 4)
- Oxt (oxytocin)
- Trim16 (tripartite motif-containing 16)
- Bin1 (bridging integrator 1)
- Tnfsf4 (tumor necrosis factor (ligand) superfamily, member 4)
- S100a5 (S100 calcium binding protein A5)
- Fam117a (family with sequence similarity 117, member A)
- Rasal3 (RAS protein activator like 3)
- Atg9a (autophagy related 9A)
- Mefv (Mediterranean fever)
- Sell (selectin, lymphocyte)
- Abca7 (ATP-binding cassette, sub-family A member 7)
- Cd300a (CD300A molecule)
- Lipa (lipase A, lysosomal acid type)
- Slc8b1 (solute carrier family 8 (sodium/lithium/calcium exchanger), member B1)
- Lat2 (linker for activation of T cells family, member 2)
- Otulinl (OTU deubiquitinase with linear linkage specificity like)
- Slc38a6 (solute carrier family 38, member 6)
- Dhrs3 (dehydrogenase/reductase 3)
- Sqstm1 (sequestosome 1)
- Adgrg3 (adhesion G protein-coupled receptor G3)

Down-regulated or lower (333):
Aars1 Ache Actr3b Adamtsl5 Adgrl1 Adpgk Aebp1 Agpat1 Agtpbp1 Aif1l Aldh18a1 Alox12 Amotl2 Anxa9 Apln App Aqp1 Arl2 Armh4 Arpin Asns Atp6v1g2 AW554918 B3glct B4galnt4
B9d1 Babam2 Bag2 Bcam Bcl2 Bdh1 Bex2 Bex4 Bok Brd3os C1rl Cadps2 Camkk2 Cap2 Card10 Cars1 Cavin1 Cavin2 Ccdc91 Ccnd1 Cdk10 Cdkn1c Cdr2l Cep112 Chpf
Cimap1b Clic4 Clip3 Clu Cnn3 Cnot12 Cntrob Col16a1 Coq7 Cox4i2 Cpox Cpxm1 Cracd Crtc1 Ctnnal1 Cx3cl1 Ahrr Dazap1 Dcaf1 Dcbld1 Dcp1b Dennd2b Dennd4b Dffa Dnmt3a
Dtnb Dusp4 Egfl7 Ehd2 Ehd3 Elp6 Entpd2 Epor Eps8l2 Erln Ermp1 Evc2 Exoc3l4 Fabp5 Fads3 Fam43a Fchsd2 Fem1a Fgfr3 Fgr Fhl1 Fjx1 Fkbp11 Fn1 Fscn1
Fstl1 Fus Fzd3 Gars1 Gbx2 Gdf3 Gfra4 Ghrl Gnai1 Gpr34 Gpr87 Gprasp2 Gpt2 Gpx8 Grb10 Gstt1 Gstz1 Gucy1b1 H1f0 Haus1 Hemk2 HLA-DQA1 Hoxb2 Hoxb5 Hoxb8
Hs3st1 Hsh2d Hspa12b Hspa5 Htra3 Iars1 Icam4 Igf1r Igf2bp2 Il21r Il27ra Ippk Itfg2 Jam3 Jazf1 Jrk Kazald1 Kcnk5 Kdr Lamc1 Lbhd2 Ldhb Ldlrad3 Lhcgr Lhfpl1
Lmo1 Lpp Lratd2 Lrpprc Lsr Macrod2 Maged2 Mamdc2 Man2b2 Mars1 Matk Megf8 Mettl1 Mettl9 Mgll Mmab Mmp14 Mmrn1 Mn1 Mov10 Mpdz Mpp2 Mpzl1 Mri1 Mrps26
Mtcl2 Mtfp1 Mthfd2 Mtss2 Mtus1 Myh10 Myo5c Myo6 Myom1 Nars1 Ndn Nenf Ngly1 Nipsnap2 Nkpd1 Npdc1 Nrarp Nrk Nsg1 Nt5dc2 Nubpl Nupr1 Obscn Obsl1 Ocln
Ophn1 Oxct1 P3h4 Pabpc1l2b Parp1 Pbx1 Pcbp4 Pck2 Pcyox1l Pde1b Pdgfb Penk Pfkp Pgghg Pgls Pglyrp2 Phgdh Phkb Phpt1 Pkn3 Plcb1 Plec Plpp5 Plscr2 Podxl
Ppargc1b Ppic Ppp1r16b Ppp1r9a Prdm16 Prickle1 Prkcb Prm1 Prr5 Prxl2a Psat1 Pspc1 Ptk2 Ptn Pygm Qsox2 Rab40b Rangrf Rarres1 Raver2 Rbfox2 Rbp1 Rcbtb2 Reep2 Rfng
Rftn1 Rgcc Rhbdf1 Rhoj Rin1 Ripor3 Ropn1l Rsad1 Ryk Sapcd1 Sars1 Scap Septin11 Serpinf1 Serpinh1 Set Sfrp1 Sh3pxd2b Shisa8 Shmt2 Shroom4 Slamf1 Slc16a2 Slc16a9 Gda
Slc25a35 Slc33a2 Slc52a2 Slc7a1 Slc7a5 Smagp Sntb1 Sppl2b Srms Srrm1 Ssbp4 Ssx2ip Susd1 Syngr1 Synm Syt3 Tcf15 Tedc1 Tgfbr3 Tgm2 Thbd Them6 Timp3 Tle6 Tm7sf2
Tmem106c Tmem132a Tmem163 Tmem221 Tmem268 Tmem47 Tmtc4 Tns2 Tra2a Trib2 Trib3 Trub2 Tsacc Tspyl4 Tst Ttc23 Ttc32 Tulp4 Ube2e2 Ubfd1 Ubxn2b Unc45b Uqcrc1 Vars1 Vegfa
Vwf Wdr18 Wfdc2 Yars1 Zcchc24 Zfp354a Zfp518b ZNF23
